ATP5F1A
Homo sapiens, Harmonizome dataset LINCS L1000 CMAP CRISPR Knockout Consensus Signatures

ATP synthase F1 subunit alpha (NCBI Entrez Gene Database, 498)

Link: https://ncbi.nlm.nih.gov/gene/498
Set type: gene perturbation
Association: gene-gene associations by differential expression of gene A following perturbation of gene B
Measurement: gene expression by L1000 assay

Increased expression (250):
CCNF, MMP12, SCGB1D2, CCP110, RAD23B, METRN, OLFM1, PDIA3, CHAC1, CDC20, TFF3, SORL1, BAMBI, ANXA6, SCGB2A1, LMNB1, DNAJA3, SNCA, SCGB2A2, H1-0, SLC7A5, CIAPIN1, ASCL1, CA2, PRDX2,
RNPS1, TFF1, PLEK, PMM2, XK, DDR2, RAPSN, GPSM2, ESR1, SLC7A1, PCSK1, IMPDH2, ZNF395, CXCL12, VCL, SRC, SPINK1, GATM, WFDC1, XPO7, TOX3, SELENOP, CPE, CKAP4, HSDL2,
ARL6IP1, AKR1C3, GREB1, CNTNAP2, NCAPD3, LTBP1, OLFM4, SERPINE2, IGFBP2, MMP3, SLC37A4, PRPF4, TP53, TYMS, LEF1, IGF1, IDH2, AHCY, MAP2K6, FEN1, ZBTB18, DDX21, DLST, P3H2, GNG11,
ERP29, NAV2, GGCT, IFRD2, PABPC4, RBBP7, CDCA8, FKBP10, C7, PDCD4, SST, BAX, DHFR, SFPQ, HNRNPM, ACSM3, HADHA, SPARCL1, CDC25B, FAM13A, PGAM1, KIFC1, GANAB, IMPA2, PFKM,
ARHGAP32, CCND2, PRPF19, CHFR, TYRO3, ZMIZ1, GPAA1, ZW10, LEFTY1, HERPUD1, FUS, CXCL14, MAP7, RAP1GAP2, PLN, LIG1, LMNB2, CALCA, TNC, PTPN3, ILK, CDK4, HNRNPA3, SERPINF1, SMC1A,
GARS1, COG2, ACP5, UBR7, IARS1, ADGRG1, CHGB, CNPY3, LGALS13, CIRBP, OVGP1, DIPK1A, EPRS1, ITGA6, NEK2, DDB2, C8orf33, AKAP7, G0S2, TMED9, LAPTM4B, LSM5, SLC1A5, HNRNPA2B1, XYLT1,
ATP5F1D, DDX39A, NELL2, TSPAN7, NELL1, FAR2, HBD, PRC1, ADAM28, TUFM, VCP, DNAJC12, IRAK1, MBOAT7, HMBS, KIF20A, HPCAL1, KCNE4, RNASET2, PF4, CTSZ, CPT1A, CDCA3, SERPINB5, MCM2,
TRIM44, OIP5, SLC25A37, FANCI, MNDA, DEXI, CCNB1, GOT2, HIRA, SNRNP25, TOMM20, TFRC, ARHGAP6, MARS1, NEIL3, PRSS3, ISOC1, TACC1, PACSIN3, TGFB1I1, ERAP2, NRXN3, CRLF3, PRKDC, SLC2A5,
SRPRA, IGFBP5, SPON2, VIL1, SLC25A15, UNG, LHFPL6, HELLS, GCN1, NSD2, DMTN, STUM, CAD, TADA2A, VPS28, HBB, CRH, VPS51, ENOPH1, EPB42, HNRNPA0, NDRG3, FBXW7, AZIN1, SEL1L,
HYOU1, HPRT1, PTGDS, FANCG, POU2AF1, RAD54B, FOXM1, BSCL2, TDP1, INTS3, SLC39A4, HLA-DQA1, FERMT1, RNASE6, MCM6, MAP4K4, NLGN4X, HOXB6, QPCT, CST3, KNTC1, CDCP1, ARSL, PAQR4, CYP39A1

Decreased expression (247):
SLPI, LTF, HSPA1A, GPRC5A, TNFSF10, MT1X, CP, SCGB1A1, CCL20, ID1, PHLDA2, FN1, S100A9, KRT7, COL11A1, ANXA1, MAOA, GPNMB, GCH1, VSIG4, AKAP12, FABP4, S100A2, PTGER4, MUC5B,
S100A8, KRT19, UCHL1, CEACAM6, GPX3, CD55, H2BC5, TAX1BP3, IFIT2, FOLR1, AUTS2, SERPINB2, RGCC, SKIC8, C3, ZNHIT1, PERP, SCEL, KLF9, PITX3, CHI3L1, BPIFA1, IFIT1, CXCL2, CYP1B1,
CRIP1, DDA1, IFI44L, MXRA7, RPS4Y1, NAMPT, TMEM45A, CREM, S100P, GPR137B, MT1M, GADD45B, NEU1, ADAM10, SIK1, CXCL8, ST3GAL5, LEPROT, ID2, H1-2, CHI3L2, ANXA2P2, TLK2, KRT18, EFEMP1,
TMSB15A, CLIC5, CITED2, LXN, MT1E, HBP1, CLEC3B, ISG20, CLIC3, SPTAN1, LTBP2, TM4SF1, CSTB, RELB, MAGEA3, PRKAR2B, SERPINA3, MDK, EMP1, TPSAB1, ATP6V0E1, CHIC2, BMP4, PENK, OASL,
FABP5, CYP4B1, IL1RN, CLEC5A, TACSTD2, TUBB6, PCOLCE2, TSPAN6, SPR, KRT17, IFI27, ADM, RAB11FIP1, KLF4, EFNA1, TSPO, PARP12, MSLN, GAPDH, DUSP1, GDPD5, AKR1B10, SFTPD, MT1G, JMJD6,
ACOT13, LBH, IFI35, ZFAND6, TCIM, TDO2, DOCK4, LOX, MMP1, POR, SFTPB, GADD45A, DUSP5, ABLIM1, DHCR24, ALDH1A1, CETN2, SLC18A1, COCH, BBOX1, TNFAIP6, MRPS30, UFD1, CCDC28A, OXTR,
INHBA, FGF13, SV2C, GLRX, IFIT3, STATH, ACSL1, ATP6V1D, TIMM22, ADRB2, PTER, CD163, CXADR, SDC4, UPP1, TNNT1, CDH6, EGFL6, PLAAT3, CD58, MT1F, TCF4, EDN1, FRY, CAPG,
TIPARP, DDX3Y, FTH1, JUNB, TMEM59, H2BC21, MED13, KLF5, ITGBL1, MYOF, MAP1LC3B, ACSL4, ACSL3, MUC16, IL32, YPEL5, IFI44, H2AC6, SOX11, MAGEB2, WASL, CCN2, GREM1, NXN, RAB21,
SMURF2, HP, ATP9A, ME1, RBPJ, PSMC2, BDH2, CD9, RBKS, GPR88, MT2A, TMEM255A, ATP5MF, ADSL, LAMTOR5, LY96, ABHD4, LINC00623, SGK1, ID3, DENND1B, CYP1A1, PHF11, DNAJC2, BIK,
H2BC9, GOLGA8A, KLHL24, MICB, PCK1, RIT1, PDZD2, PI3, NUCB2, FGF9, CREB1, CHMP5, MYH10, SPAG1, ZNF277, GTF2B, BAZ2B, MYL12B, RAB15, SLC25A14, TNFAIP3, PIP
